# cloxacillin

Organism: Homo sapiens
Source: Harmonizome dataset LINCS L1000 CMAP Chemical Perturbation Consensus Signatures
Set type: small molecule perturbation
Association: gene-small molecule associations by differential expression of gene following small molecule perturbation
Measurement: gene expression by L1000 assay

A semisynthetic penicillin antibiotic carrying a 3-(2-chlorophenyl)-5-methylisoxazole-4-carboxamido group at position 6. (Chemical Entities of Biological Interest Ontology, CHEBI_49566)

Increased expression (2):
- GSTZ1 (glutathione S-transferase zeta 1)
- DFFB (DNA fragmentation factor subunit beta)
